Gene list: Dimethyl fumarate_NCI-H596
Species: Homo sapiens
Database: Harmonizome dataset Tahoe Therapeutics Tahoe 100M Perturbation Atlas
Description: Dimethyl fumarate perturbation in NCI-H596 cell line (Tahoe Therapeutics)
Set type: drug perturbation
Association: gene-drug perturbation associations by differential expression of gene following drug perturbation
Measurement: gene expression by RNA-seq

Increased expression (99):
GAPDH, LAMA4, EGFR, PDE4D, JMJD1C, VCL, GPC6, PKM, PGK1, MAML2, WAC, ACTN4, EZR, TANC2, CD44, RPLP1, ERO1A, NAMPT, DYNC1H1, FTL, RPL19, MT2A, RPL35A, SND1, AKAP9,
RPS6, TMSB10, ARHGAP12, RPS12, KMT2E, UBE2D3, RPL11, ARIH1, ROBO2, HNRNPA2B1, EXT1, STC1, USP34, LPP, ARID2, LDHA, RPS3, ATP2B1, POTEF, RUNX1, MCL1, OSBPL8, MACF1, H3-3B, ITPR2,
PUM2, LMO7, NCOR2, PTPN12, TAS2R14, SLC38A1, MYCBP2, PTPRM, ZNF292, GBE1, TAX1BP1, SMYD3, ARID1B, RBPJ, HSP90AA1, ANO6, RPS8, PRELID2, ZFAND3, PSMD14, NFAT5, RPLP2, KDM3A, AKAP13, GOLGA4,
NAP1L1, CTNNA1, SPTBN1, PDIA3, TBL1XR1, ATXN1, NKD1, MKLN1, UBR5, CALU, EIF1, GLIS3, CXCL8, AKAP12, RPL37A, RIGI, GPRC5A, BPTF, TOP1, TPT1, NUP58, ERC2, PARD3, KTN1

Decreased expression (100):
- IGFBP3 (insulin like growth factor binding protein 3)
- HSP90B1 (heat shock protein 90 beta family member 1)
- PLCB1 (phospholipase C beta 1)
- KMT2C (lysine methyltransferase 2C)
- FLNB (filamin B)
- TRIO (trio Rho guanine nucleotide exchange factor)
- EFNA5 (ephrin A5)
- HNRNPC (heterogeneous nuclear ribonucleoprotein C)
- ZBTB20 (zinc finger and BTB domain containing 20)
- FNDC3B (fibronectin type III domain containing 3B)
- FN1 (fibronectin 1)
- AGAP1 (ArfGAP with GTPase domain, ankyrin repeat and PH domain 1)
- HELZ (helicase with zinc finger)
- NCOR1 (nuclear receptor corepressor 1)
- MMAB (metabolism of cobalamin associated B)
- HSPA5 (heat shock protein family A (Hsp70) member 5)
- SLC2A3 (solute carrier family 2 member 3)
- NDRG1 (N-myc downstream regulated 1)
- ASH1L (ASH1 like histone lysine methyltransferase)
- MATR3 (matrin 3)
- P4HA1 (prolyl 4-hydroxylase subunit alpha 1)
- SGIP1 (SH3GL interacting endocytic adaptor 1)
- NF1 (neurofibromin 1)
- ELL2 (elongation factor for RNA polymerase II 2)
- PHLDA1 (pleckstrin homology like domain family A member 1)
- YAP1 (Yes1 associated transcriptional regulator)
- ESYT2 (extended synaptotagmin 2)
- ANKRD28 (ankyrin repeat domain 28)
- CD55 (CD55 molecule (Cromer blood group))
- BTAF1 (B-TFIID TATA-box binding protein associated factor 1)
- OGA (O-GlcNAcase)
- FRMD5 (FERM domain containing 5)
- STK24 (serine/threonine kinase 24)
- HUWE1 (HECT, UBA and WWE domain containing E3 ubiquitin protein ligase 1)
- RBM39 (RNA binding motif protein 39)
- ENO1 (enolase 1)
- PCBP2 (poly(rC) binding protein 2)
- SLC38A2 (solute carrier family 38 member 2)
- YWHAZ (tyrosine 3-monooxygenase/tryptophan 5-monooxygenase activation protein zeta)
- TTC3 (tetratricopeptide repeat domain 3)
- VMP1 (vacuole membrane protein 1)
- PDE10A (phosphodiesterase 10A)
- MYOF (myoferlin)
- ITGB1 (integrin subunit beta 1)
- FTH1 (ferritin heavy chain 1)
- DCBLD2 (discoidin, CUB and LCCL domain containing 2)
- MCTP1 (multiple C2 and transmembrane domain containing 1)
- PRKCA (protein kinase C alpha)
- RASSF8 (Ras association domain family member 8)
- CLIP2 (CAP-Gly domain containing linker protein 2)
- PTK2 (protein tyrosine kinase 2)
- EEF2 (eukaryotic translation elongation factor 2)
- IMMP2L (inner mitochondrial membrane peptidase subunit 2)
- TEAD1 (TEA domain transcription factor 1)
- CAMKMT (calmodulin-lysine N-methyltransferase)
- DSCAM (DS cell adhesion molecule)
- ANKRD11 (ankyrin repeat domain 11)
- SBF2 (SET binding factor 2)
- HERC4 (HECT and RLD domain containing E3 ubiquitin protein ligase 4)
- PTMA (prothymosin alpha)
- CANX (calnexin)
- STAT3 (signal transducer and activator of transcription 3)
- NCOA3 (nuclear receptor coactivator 3)
- ASPH (aspartate beta-hydroxylase)
- RLF (RLF zinc finger)
- RACK1 (receptor for activated C kinase 1)
- ERRFI1 (ERBB receptor feedback inhibitor 1)
- CNKSR3 (CNKSR family member 3)
- SERPINE1 (serpin family E member 1)
- SQSTM1 (sequestosome 1)
- PTPRG (protein tyrosine phosphatase receptor type G)
- RPS27A (ribosomal protein S27a)
- RPL12 (ribosomal protein L12)
- RPS24 (ribosomal protein S24)
- COL5A2 (collagen type V alpha 2 chain)
- PDLIM5 (PDZ and LIM domain 5)
- DST (dystonin)
- AP3B1 (adaptor related protein complex 3 subunit beta 1)
- ZSWIM6 (zinc finger SWIM-type containing 6)
- PRRC2C (proline rich coiled-coil 2C)
- WSB1 (WD repeat and SOCS box containing 1)
- MBD5 (methyl-CpG binding domain protein 5)
- NABP1 (nucleic acid binding protein 1)
- SOD2 (superoxide dismutase 2)
- KDM4C (lysine demethylase 4C)
- PLEKHA5 (pleckstrin homology domain containing A5)
- ACTG1 (actin gamma 1)
- ANXA2 (annexin A2)
- COL6A3 (collagen type VI alpha 3 chain)
- VIM (vimentin)
- TBC1D22A (TBC1 domain family member 22A)
- FNDC3A (fibronectin type III domain containing 3A)
- ARB2A (ARB2 cotranscriptional regulator A)
- CPEB4 (cytoplasmic polyadenylation element binding protein 4)
- RABGEF1 (RAB guanine nucleotide exchange factor 1)
- IGF2BP2 (insulin like growth factor 2 mRNA binding protein 2)
- MYO1E (myosin IE)
- HIVEP2 (HIVEP zinc finger 2)
- NPAS2 (neuronal PAS domain protein 2)
- FAM107B (family with sequence similarity 107 member B)
